Gene list: Psap hypomorphic prosaposin deficiency mouse GSE8307 sample 2507
Species: Mus musculus
Database: Enrichr library Gene Perturbations from GEO
Study: GSE8307
Set type: genes differentially expressed after knockdown, knockout, mutation or overexpression of the named gene
Resource: http://www.ncbi.nlm.nih.gov/geo/

Up-regulated or higher (355):
2900097C17RIK, Aamp, Abhd12, Aco2, Acot7, Actg1, Agt, Ahi1, Aldoa, Ap2m1, Aplp1, Aplp2, Apod, Apoe, App, Arf1, Arhgdia, Arid1a, Arl6ip1, Arpc4, Asns, Astn1, Atp1a2, Atp1a3, Atp1b1,
Atp1b2, Atp2a2, Atp2b2, Atp5f1a, Atp5f1b, Atp6ap1, Atp6v0a1, Atp6v0c, Atp6v0d1, Atp6v1g2, Atp9a, Basp1, Bex1, Bsg, C1qa, Hpca, Calb2, Calm3, Caln1, Calr, Caly, Camkv, Capns1, Cbx4, Cd81,
Cfl1, Chchd10, Chga, Chn1, Chst1, Ckb, Ckmt1, Clip3, Clstn1, Clstn3, Cltc, Clu, Cmip, Cnih2, Copb2, Cope, Copg1, Cplx1, Cpne6, Crmp1, Cs, Csde1, Csf1r, Csnk2b, Csrp1,
Ctnnb1, Ctnnd2, Ctsb, Ctsd, Cx3cl1, Cyp46a1, Dctn1, Dctn2, Dctn3, Dhx30, Dnm1, Dpysl2, Dync1h1, Dync1li1, Eef1a2, Eif3c, Eif3f, Eif4a1, Eif5a, Enc1, Eno1b, Eno2, Enpp5, Epb41l3, Erdr1x,
Fasn, Fau, Fkbp8, Fscn1, Ftl1, Fxyd7, Gaa, Gabarapl1, Gabrb1, Gad1, Gapdh, Get3, Gfap, Ghitm, Glul, Gm10293, Gm11702, Gm3892, Gnb1, Gnb2, Gng3, Got1, Got2, Gpi1, Gpr37l1,
Gprasp1, Gps1, Grin1, Grina, Gsn, Gstm5, Gstp1, Hacd3, Hba-a2, Hbb-b1, Hk1, Hnrnpu, Hpcal1, Hsp90ab1, Hspa8, Hsph1, Htra1, Igfbp2, Igfbp5, Ints6, Itih3, Itm2c, Kcnab2, Kcnk1, Kif1a,
L1cam, Lamp5, Laptm4a, Ldha, Ldhb, Lgmn, Lonrf2, Ly6e, Ly6h, Maged1, Magee1, Map1a, Map1b, Map2, Mapre3, Marcksl1, Mdh2, Mfge8, Mlf2, Mpp2, Mrfap1, Mrps34, Mt2, Mt3, Mag,
Mtch1, Myh10, Myl12b, Ncdn, Ndn, Ndrg3, Ndufs3, Ndufv1, Nedd4, Nefm, Nmnat2, Nnat, Cnp, Nptx1, Nrgn, Nrn1, Nsf, Ntsr2, Olfm1, Olig1, Omg, Otub1, Pacsin1, Pcbp1, Pcdh8,
Pcdhga10, Pcp4, Pcsk1n, Pde1b, Pdxp, Pfkm, Pfn1, Pgam1, Phyhip, Phyhipl, Pja2, Pkm, Pla2g7, Pld3, Plpp3, Plppr2, Plppr4, Pltp, Pnma8a, Pnma8b, Ppp2r1a, Ppp3ca, Pqbp1, Prepl, Prickle2,
Prkar1a, Prkar1b, Prkce, Prkcg, Prpf8, Cap1, Psmb2, Psmb5, Psmc4, Psmc5, Psmd2, Psmd8, Ptgds, Ptms, Ptprn, Pygb, Qrich1, Rab10, Rab3a, Rab6b, Rab7, Rabac1, Rac1, Rap1gap, Rapgef2,
Rasgrf1, Rbfox3, Rbp1, Resp18, Rgs4, Rhob, Rnf14, Rnf167, Rogdi, Rplp0, Rplp2, Rrp1, Rtl8c, Rtn1, Rtn3, Rusc1, Sars1, Scd2, Scg3, Scn2a, Scrn1, Septin5, Serinc1, Serpine2, Sez6l2,
Sgk1, Slc12a5, Slc17a7, Slc22a17, Slc24a3, Slc2a1, Slc39a10, Slc3a2, Slitrk1, Smap2, Smim48, Snap47, Snrpn, Acat2, Sorl1, Spock1, Spock2, Sptan1, Sqstm1, Stmn2, Stub1, Stx1a, Stxbp1, Sult4a1, Supt5,
Sv2a, Sv2b, Syn1, Syngr3, Syp, Syt1, Syt11, Tecr, Thy1, Timp2, Tkt, Tle5, Tmem130, Tmem132a, Tmem151a, Tmem59l, Tmsb10, Tpi1, Tppp, Tprg1l, Trf, Trim32, Trrap, Tspan7, Tspyl4,
Ttc9b, Tuba4a, Tubb3, Tubb4a, Tubb5, Uba1, Ubb-ps, Ube2v1, Uba52, Ubl7, Ubxn1, Uchl1, Uqcrc1, Uqcrfs1, Usp11, Usp22, Vamp2, Vcp, Vdac1, Vgf, Vsnl1, Wasf1, Wdr1, Wdr7, Wdr82,
Ywhae, Ywhag, Ywhah, Ywhaz, Zcchc18

Down-regulated or lower (245):
Gm4076 Purb Lamtor5 Rps12 Plp1 Rps23 Ndufb11 Pam16 Vbp1 Ran Mrps33 BC094435 Eef1a1 Gm13363 Ndufb6 Tubb2b Tbca Tmem256 Rpl37rt Cacybp Hpf1 Rbm7 Ppia Ndufa2 Rheb
Nap1l5 Cox6b1 Tma7 Ndufs6 Rps27rt Ndufa5 Pabpn1 Gh Tpt1 Pfn2 Mpc2 Ndufb3 Rab5c Gm6402 Calm1 Rpl14-ps1 Morf4l1-ps1 Ndufb4 LOC100503055 Tcl1b3 Rps18-ps6 Rps29 Cnbp Igip Rps19
Rpsa Chchd1 Snrnp27 Ndufb5 Gm10268 Rpl9 Snhg6 Gm10335 Nrsn1 Cops9 Cep19 Rida Atp5pd Vti1b Naa38 Kif5c Tomm20 Sdhaf4 Ndufa1 Dynlt3 Ndufa6 Ndfip1 Septin7 Tceal9 Atp5pb
Emc2 Cox7c Rpl17-ps9 Rpl3 Rps3a1 GM19558 Rpl36al Rpl36a Mff Rps17 Micos10 Jtb Srp19 Rpl31-ps12 LOC100048552 Rpl7a Srp14 Rps24 Rpl22l1 Arln Trappc2 Cpe Fkbp3 Selenop Cyb5a Rps13
Rpl35a Rplp1 Rap1a Rps20 Rps26 Rpl41 Snrpe Rpl35 Rps11 Gcsh Snhg8 Rpl32 Tmsb4x Gm10221 Rps4x Sptssa Ndufb9 Eif4a2 Rpl14 Rpl23 Hint1 Dnaja1 Mpc1 Lgalsl Rps28
Rpl17-ps10 Pdcd5 Rpl7 Paip2 Cox5a Uqcrb Gm3150 Gm12508 Ndufb8 LOC630855 Rpl34 Rpl10a Rab5a Camk2a Gm12481 Cycs Fam81a Prdx1 Rps18 Rpl21 Mcts1 Selenok Pcnp Cetn3 Mettl9
Gm16409 GM3601 Cox6c Rpl26 Rps8 Cox7a2l Ywhaq LOC100504949 Psmd14 Eid1 Rpl13 Nme1 Atp5mj Rnf7 Rpl38 Pip4p2 Zranb2 Npm1 Rps25 Atp6v1g1 Ndufv2 Bud31 Atp5mc3 Mien1 Nptn
Gng10 Mobp Fbxl16 Sh3bgrl Fabp7 Actr3 Tuba1b Gm10269 Cep20 LOC100503721 Gpx4 Golga7 Sumo1 Kif5b Ndufa13 Rps10 LOC100044627 Gm12191 Smim13 Eif3e Glyr1 Gm10709 Cox7a2 Ero1a Atp5mk
Romo1 Psap Idi1 Rps7 Sec61g Taf13 Morf4l1 Rps21 Tomm5 Oaz1 Gm5805 Rps27a Mob4 Snhg11 Fabp5 Eef1b2 Atp5pf S100b Lrrc58 Ndufc2 Tspan3 Cox14 Rpl5 Dbi H2az1
Gpm6b Arl3 Tmem126a Gm14419 Rpl27 Atp5me Sf3b6 Rps12-ps24 Vip Cplx2 Trp53inp2 Sumo2 Taf9-ps Rpl22 Atp5mf Sub1 Rps16-ps2 Rpl27a Slc25a4
